Organism: Homo sapiens
Source: Harmonizome dataset CM4AI KOLF21J CRISPRi Gene Perturbation Atlas
Set type: gene perturbation
Association: gene-gene perturbation associations by differential expression of gene A following perturbation of gene B
Measurement: gene expression by RNA-seq

Increased expression (203):
LANCL3, BTLA, CD70, SLC26A7, MPL, RAG2, ATP6V1G2, CD5, GNG8, SLC22A8, SDSL, HEATR9, HCRTR2, PDCD1, CAPSL, MYH11, CLDN34, ITIH2, SCN10A, FAM221B, TSPAN19, SMIM43, TTR, IGFL4, SSTR5,
C2orf80, TNFSF10, TNIP3, PTGER1, TTLL2, BMP5, BTBD16, CCDC87, DDX53, STEAP4, ITIH4, RNF39, MLANA, PODNL1, ATP1A4, TAS2R13, HTR3E, OXT, SPINK13, TCP11, TPH1, WDR93, NPIPB8, MS4A13, COL19A1,
FRMD7, CCR3, PIWIL1, SLC35D3, GGT5, TMIE, PIK3CG, CKM, OR51B5, UROC1, TMEM235, MSX1, LRIT3, C1orf162, UTS2, MYBPHL, LILRB3, CSTL1, ZAR1L, OR10A2, RASSF10, TBX18, ZNF467, CELA3B, DCAF4L2,
SHC4, FGFBP2, ROBO4, SLC26A9, ZNF503, ASB15, NYAP2, KCNJ9, C1QTNF9B, LRRC43, SLC17A8, SLC37A2, HLA-DQA1, SPATA9, FSHR, H2BW1, PABPN1L, CFAP206, KLK4, ODF4, EMP1, GABRR1, SPINK9, GOLGA6B, SPATA46,
AJM1, DMRT2, OTOP1, TEKTL1, RIIAD1, GOLGA8K, BTG4, TTC22, NPY2R, C1orf185, PLA2G5, EXOC1L, CITED1, GCGR, CFAP276, IDI2, PGR, CTSW, GPR61, ANKRD63, CD22, POU3F2, ZG16, GCM2, ZBED6,
DUOXA1, LY6G5C, TGM4, TGM6, PPP1R3G, SPDYE2B, KCNK16, GPRC5A, LPO, PKD2L1, SLC2A5, NUTM2A, C9orf57, AQP7, AQP9, GRK1, LCT, CH25H, OXER1, IRAG2, GAL3ST2, GP1BB, FZD1, KY, ALX3,
SPTBN5, C9orf50, SPATA45, FBXO4, FARS2, KDM4B, DNAJC15, HSD11B1, CHCT1, IFI16, CD247, LTAP1, CD101, ARFRP1, RGS8, CHMP2B, LAMA4, FASTKD2, RPF2, FAM229B, LPCAT3, ABHD14B, MICAL3, KRTAP13-4, GJA9,
PRRT4, EAPP, RAD23B, JAKMIP2, MAP7, TRIM11, ARHGEF25, ATP1A2, GDAP2, ACBD4, FAM199X, DPF1, MED11, NGLY1, LRRC61, ITGA5, TSEN2, MRPS21, PUS1, PTCD2, TIAM1, PCK2, ASF1B, ASB13, DUOX1,
SLK, TRAF4, SOD3

Decreased expression (99):
- CTRL (chymotrypsin like)
- SPATA17 (spermatogenesis associated 17)
- DUSP15 (dual specificity phosphatase 15)
- PLIN5 (perilipin 5)
- PRAM1 (PML-RARA regulated adaptor molecule 1)
- INHBC (inhibin subunit beta C)
- KCNK2 (potassium two pore domain channel subfamily K member 2)
- C5AR2 (complement C5a receptor 2)
- BTN1A1 (butyrophilin subfamily 1 member A1)
- TIE1 (tyrosine kinase with immunoglobulin like and EGF like domains 1)
- PGAM2 (phosphoglycerate mutase 2)
- CCDC63 (coiled-coil domain containing 63)
- FOXP3 (forkhead box P3)
- DUSP10 (dual specificity phosphatase 10)
- FETUB (fetuin B)
- POPDC2 (popeye domain cAMP effector 2)
- SHISA7 (shisa family member 7)
- GRM6 (glutamate metabotropic receptor 6)
- SHOX2 (SHOX homeobox 2)
- ABCC3 (ATP binding cassette subfamily C member 3)
- IGIP (IgA inducing protein)
- CFAP52 (cilia and flagella associated protein 52)
- SOSTDC1 (sclerostin domain containing 1)
- RSPH14 (radial spoke head 14 homolog)
- ABO (ABO, alpha 1-3-N-acetylgalactosaminyltransferase and alpha 1-3-galactosyltransferase)
- ABCB5 (ATP binding cassette subfamily B member 5)
- SCARF1 (scavenger receptor class F member 1)
- SAPCD1 (suppressor APC domain containing 1)
- FAM43B (family with sequence similarity 43 member B)
- INHA (inhibin subunit alpha)
- LOC124904542 (uncharacterized LOC124904542)
- HTRA4 (HtrA serine peptidase 4)
- HRH3 (histamine receptor H3)
- TTLL10 (tubulin tyrosine ligase like 10)
- GPR149 (G protein-coupled receptor 149)
- ARL9 (ARF like GTPase 9)
- CEACAM19 (CEA cell adhesion molecule 19)
- EIF2B4 (eukaryotic translation initiation factor 2B subunit delta)
- VAMP4 (vesicle associated membrane protein 4)
- VPS9D1 (VPS9 domain containing 1)
- BCLAF3 (BCLAF1 and THRAP3 family member 3)
- DYNLT2B (dynein light chain Tctex-type 2B)
- TSBP1 (testis expressed basic protein 1)
- TRIM17 (tripartite motif containing 17)
- ARC (activity regulated cytoskeleton associated protein)
- PCDH17 (protocadherin 17)
- CUBN (cubilin)
- H4C11 (H4 clustered histone 11)
- PTPN12 (protein tyrosine phosphatase non-receptor type 12)
- CNBD2 (cyclic nucleotide binding domain containing 2)
- NUDT17 (nudix hydrolase 17)
- WFDC2 (WAP four-disulfide core domain 2)
- POGLUT3 (protein O-glucosyltransferase 3)
- SIRT2 (sirtuin 2)
- ZNF550 (zinc finger protein 550)
- TBC1D17 (TBC1 domain family member 17)
- SHISAL2B (shisa like 2B)
- FOXO4 (forkhead box O4)
- H1-5 (H1.5 linker histone, cluster member)
- SPINK2 (serine peptidase inhibitor Kazal type 2)
- ZNF256 (zinc finger protein 256)
- MARF1 (meiosis regulator and mRNA stability factor 1)
- LMO7 (LIM domain 7)
- TMEM175 (transmembrane protein 175)
- KIF23 (kinesin family member 23)
- ABCA2 (ATP binding cassette subfamily A member 2)
- MYO18B (myosin XVIIIB)
- PTPN18 (protein tyrosine phosphatase non-receptor type 18)
- NICN1 (nicolin 1, tubulin polyglutamylase complex subunit)
- ABCC8 (ATP binding cassette subfamily C member 8)
- ZFYVE19 (zinc finger FYVE-type containing 19)
- ZNF284 (zinc finger protein 284)
- IL23A (interleukin 23 subunit alpha)
- ZBTB47 (zinc finger and BTB domain containing 47)
- PPP1R9B (protein phosphatase 1 regulatory subunit 9B)
- TMEM33 (transmembrane protein 33)
- PPP1R12A (protein phosphatase 1 regulatory subunit 12A)
- IPO8 (importin 8)
- HSH2D (hematopoietic SH2 domain containing)
- NCMAP (non-compact myelin associated protein)
- TMPRSS9 (transmembrane serine protease 9)
- LPAR4 (lysophosphatidic acid receptor 4)
- GORAB (golgin, RAB6 interacting)
- EYA1 (EYA transcriptional coactivator and phosphatase 1)
- KCNN3 (potassium calcium-activated channel subfamily N member 3)
- UQCRC1 (ubiquinol-cytochrome c reductase core protein 1)
- ZER1 (zyg-11 related cell cycle regulator)
- TUBA1A (tubulin alpha 1a)
- LRPAP1 (LDL receptor related protein associated protein 1)
- TTF2 (transcription termination factor 2)
- PSME3IP1 (proteasome activator subunit 3 interacting protein 1)
- CPS1 (carbamoyl-phosphate synthase 1)
- FABP7 (fatty acid binding protein 7)
- ARMCX5 (armadillo repeat containing X-linked 5)
- GTPBP3 (GTP binding protein 3, mitochondrial)
- PAFAH1B3 (platelet activating factor acetylhydrolase 1b catalytic subunit 3)
- SLC2A11 (solute carrier family 2 member 11)
- ZNF354B (zinc finger protein 354B)
- GOLGA2 (golgin A2)

Gene set: POU4F1
POU class 4 homeobox 1. This gene encodes a member of the POU-IV class of neural transcription factors. This protein is expressed in a subset of retinal ganglion cells and may be involved in the developing sensory nervous system. This protein may also promote the growth of cervical tumors. A translocation of this gene is associated with some adult acute myeloid leukemias. [provided by RefSeq, Mar 2012] (NCBI Entrez Gene Database, 5457)
